Gene list: BE-77-XF69_1uM
Species: Homo sapiens
Database: Harmonizome dataset NIBR DRUG-seq U2OS MoA Box Gene Expression Profiles
Description: Dose=1uM (Novartis)
Set type: drug perturbation
Association: gene-drug perturbation associations by differential expression of gene following drug perturbation
Measurement: gene expression by RNA-seq

Increased expression (2):
APRT, PPDPF
